Gene set: CFTR knockdown 96h A375
Species: Homo sapiens
Database: Enrichr library L1000 Kinase and GPCR Perturbations
Set type: genes differentially expressed after knockdown, knockout, mutation or overexpression of the named gene
Resource: https://clue.io/

Up-regulated or higher (300):
A4GALT, AAMP, ABCC9, ACKR4, ACP1, ACSL4, ACTR6, ACVR1B, ADAMTS6, ADCY10, ADCY9, AHSA1, ANKRD1, ANKRD46, ANKRD53, AP1S1, APAF1, APOL5, ARF1, ARL14, ASCL3, ASIC4, ASMTL, ASNSD1, ATAD2,
ATG2B, ATP2B2, ATP5PF, BMP3, BTBD8, C11orf58, C1QTNF1, C2CD2, C9ORF38, CACNG5, CADM3, CALML4, CALU, CCDC81, CCNL1, CCT8, CD93, CDC73, CDKL1, CEP135, CEP41, CEP43, CFAP68, CHD2, CHD4,
CHEK2, CLASP2, CLEC4A, CLSPN, CNNM3, CNOT7, COBL, COQ8A, CSH2, CSN3, CTNNAL1, CUL3, CYP11B1, DAGLA, DAPK3, DENND2D, DGCR6L, DGKG, DIAPH3, DLGAP2, DMRT1, DNAAF1, DNAH3, DNAJC4, DOK2,
DSCR4, DSPP, DUX4L8, DZANK1, E2F8, EDC4, ENTPD3, EPHA1, ERAL1, ERCC4, ESM1, EXOSC5, EYA3, FBLN1, FBXO40, FCGR2B, FEM1B, FETUB, FKBP5, FKBPL, FMR1, FNDC11, GABRA4, GABRB1, GAGE1,
GAL, GCKR, GDAP1L1, GNB3, GOLGA8G, GPR173, GPR32, GRIA4, GRID2, GRIK3, GRIP1, GRM3, H2AC13, H2AC16, H2AC18, H2BC15, H2BC21, H3C1, H3C12, H4C1, H4C4, HCG4B, HCP5, HECW1, HERC6,
HIF1A, HOXC6, HTR7, HUS1, ICOSLG, IFNB1, IFT20, IFT22, IGHG1, IL1RAPL2, ILRUN, INSIG2, IPO7, KCNA1, KCNC1, KCNQ1DN, KIF25, KIFC1, KRTAP5-9, LAMA3, LCOR, LILRB5, LINC00474, LINC00652, LMO7,
LOC100294145, LOC51145, LRRC40, LRRC41, LYRM9, LYSET, MAGOH2P, MAML3, MAP2K5, MAP3K20, MATR3, MAX, MBD1, MDH2, MEF2A, MEF2D, MICOS10P1, MINDY2, MKRN3, MORC3, MRE11, MRPL39, MTCL2, MTHFS, MTMR4,
MYB, MYO3A, NCAPH2, NCK2, NCKIPSD, NDEL1, NEUROG3, NGDN, NGRN, NME6, NOL11, NOL8, NR1I3, NR6A1, NRG1, OLIG2, OPRL1, OR2H1, OR2H2, OR2W1, P2RY6, PACS1, PAK4, PARP2, PARVA,
PDE6B, PDHB, PDPR, PGAP6, PHIP, PIAS1, PITPNA, PLA2R1, PLEKHA6, POLG2, POLR2E, POU3F4, PPBPP2, PPP2R3B, PRDM5, PRKD1, PRKG2, PRMT5, PRPF40A, PSMF1, PTH2R, PTPRB, PTRH2, PYCR1, QTMAN,
RAB3D, RAB6B, RABGGTA, RAD50, RAD54B, RARB, RASGRF1, RCVRN, RHO, RPL7, RPP30, RPS10, SARDH, SARS2, SBNO1, SCN2B, SCN3B, SDAD1, SDHAF1, SLC14A2, SLC27A6, SLC2A4, SLC2A6, SLC37A4, SLCO1B3,
SLPI, SMAD5-AS1, SNX6, SORL1, SP100, SPAG11A, SPTAN1, SSBP2, STAU1, STEAP1, STRN, SUGP2, TAF1B, TAF4, TARBP2, TAS2R3, TBR1, TBX1, TCFL5, TEP1, TEX13B, TFDP3, THPO, TIAL1, TIMM17A,
TMEM94, TMF1, TNNI3K, TPMT, TRA2A, TRPM6, TSHZ2, UBR2, UBXN2B, UCHL5, UEVLD, URB1, VENTX, WDR41, XAB2, XRCC6, ZEB1, ZMYND11, ZNF221, ZNF362, ZNF391, ZNF43, ZNF682, ZNF701, ZSCAN2

Down-regulated or lower (300):
TARBP1, CMAS, CYP11A1, UTF1, DXO, ABCB9, PLSCR2, ZDHHC24, ADGB, ZNF358, MFSD12, CITED1, TMEM185B, DPAGT1, FLT3LG, SGPP1, NOX3, NPTX2, RNF128, COPB2, FKBP4, MTMR10, TAPBPL, RPS6, CILK1,
ATP12A, SPATA31C2, SGK1, SREBF2, INTS5, TMEM134, EPHA5, EFHD2, ADGRV1, TMEM158, SIRAL2, CLTB, AMBRA1, LOC100507164, PAXIP1, MIR622, ADAMTS3, MCM7, ERCC6L, MAGEC3, SCGB2A1, RPRD2, APOBEC2, PRKACG, SEMA3D,
ROBO1, DNM1, BRMS1, CHEK1, TSKS, DESI2, ATP2C1, TKFC, RHEB, GLYR1, DPPA4, SPRY1, REST, ZPBP, ADH6, DENND1B, CTRB2, ABCB8, VIM, TRMT5, TRAF2, AFF2, IRF3, CLEC2B, PRL,
APOL2, SLC25A6, EXT2, PF4V1, PAPOLG, CYB561D2, CNIH3, ALAD, MTNR1B, CIAO3, HPSE, SPTBN4, TMSB10, AMACR, WDHD1, ACTG2, VIPAS39, JAKMIP2, TIMP1, CXXC1, RPL37, GRAP2, PEG10, TEX11, GLE1,
LPCAT4, TPI1, MALT1, SLC25A30, GTF3C1, PLEKHM1, ADAM29, AMIGO2, ERG28, DAG1, TMEM161A, SLC35A5, INTS15, HELZ, PXDN, GRK2, XCR1, SHARPIN, LIM2, MIF, RPS28, RPN1, ATOSB, NDUFAF3, KIAA1661,
RAD51AP1, ZIC4, ERCC3, ZNF549, ADAM3A, CYSLTR1, ALKBH4, TMA16, SLC38A2, PQBP1, RFC1, TUFM, PAPPA2, AURKB, MBNL1, ATXN3L, MIA2, BIN3-IT1, SFT2D2, ATF7IP, INTS13, ZNF3, LPAR6, LPCAT3, LOC100129361,
HGC6.3, SRRM1, CRYGC, PSRC1, NR5A2, IHH, PLA2G4A, SCNN1D, SPHK2, C14orf93, GNAS, YJU2, INPPL1, SAP30, SEC61A1, PMM2, RHBDD3, ALOX12B, LOC730227, NEK9, PDCD6, HTR3B, ITGA10, SMPD1, MRPL13,
XIST, OLFML3, TUBB, CENPS, MLNR, IGH, NKX6-1, SSNA1, KCNS3, HTRA2, MFAP2, RMND5A, ATXN2L, GZMH, EHMT1, MRPL40, ASPH, TMEM186, TBL1X, PDE3A, MYH2, DRD3, ZNF484, PARP16, TNFRSF1A,
TMEM156, NSDHL, ACOXL, SPATA1, ZNF41, BOK, RGCC, PLD1, FABP2, ITGB1, LAX1, PRPSAP1, IGLV6-57, BIRC5, LPP, DDB1, PLIN2, DOCK1, RNPEPL1, DCTN1, IGHV5-78, CCNF, NPPA, SGCE, OAZ1,
PSMC3, RFTN1, C5AR2, SMARCC1, CYP11B2, IFT122, NDUFA9, CHD8, GALNT1, TMED9, PTBP3, DCP1A, CHAD, FOXD3, RTN4, QDPR, SH3BP1, ACTMAP, B4GALT6, PGK2, CBLC, POLR2J4, RTN2, IGLV4-60, YEATS2,
KDM4D, HS3ST1, SDF2, FAM13C, LMO3, SCT, HHIPL2, RNF40, SH3BGRL3, ADM, ZNF512B, PURA, NSUN7, DFFA, TRBC2, DDX47, SCGB1D2, PLEKHA5, TBC1D10B, FZR1, TRD, CCNJ, TMEM144, NPHP1, DYRK1B,
CNOT1, PSMD7, CST5, BMS1, GSTT1, EDDM3A, OR6A2, CYB5B, ASB4, SCFD1, SLC38A1, ATF4, CD40LG, ZC3H14, VPS54, PAM, ZDHHC7, CTF1, ZNF280A, GIT1, LRP10, RPL23, PHLDB1, PGGT1B, SLC7A5
